Organism: Mus musculus
Source: Enrichr library RummaGEO DrugPerturbations 2025
Set type: genes differentially expressed after treatment with a drug or compound
Resource: https://rummageo.com/

Up-regulated or higher (255):
Prps1 Cntn1 Taldo1 Cdh23 Cacna2d3 Myo3a Cdx4 Pcdh15 Mageb16 Gcnt2 Mims2 Fat4 Dennd5a Cdh8 Kcnv1 Ltv1 Mlxipl Fbxl2 Igsf1 Srd5a3 Elapor1 Uaca Lrtm1 Prnp Pid1
Cers6 Garin3 Tor4a Cdh4 Uba2 Six1 Slc35f4 Prkar2b Slc5a1 Pla2g12b Majin Mcfd2 Gpat2 Galnt4 Slitrk6 Zpbp2 Crlf1 Kcnip1 Prkca Vwa8 Ccdc69 Slc24a2 Ppp1r1a Cenpu Nostrin
Chrm3 Creld2 Maneal Ppp4r4 Map2 Aga Syne1 Wsb1 Lrrc1 Slc39a8 Uqcrfs1 Klhl14 Gpr62 Ska1 Myh10 Clstn2 Lhb Rap1b Bmal1 Dspp Macf1 Cib3 Spmip2 Hepacam2 Gnl2
Tubb2a Pld5 Ptprm Cmpk2 Itgb1bp2 Nbea Mnx1 Dennd4c Ehhadh Fos Mafa Stkld1 Iapp Ube3c Slc35b1 Pcca Ing2 Pde5a Rasgrf2 Lypd6 Unc79 Aldh6a1 Caps2 Setbp1 Cdh2
Crybg3 Ptprt Atp8b1 Trp53bp1 Mstn Haus4 Frmpd4 Cerk Snca Cltrn Tnfsf13 Yy2 Unc13c Gatm Exph5 Cyfip2 Cyp4x1 Cc2d2a Epb41l4b Dhx29 Chi3l1 Inpp4b Greb1l Adam23 Scg2
Rnf32 Arhgap36 Ryr3 Upf3b St8sia2 Wls Lgalsl Mc4r Scel Mroh7 Ubr5 Fgl2 Dclk1 Frem2 Lgals12 Zfp462 Il1r1 Rps6ka3 Hs3st5 Prepl Huwe1 Shroom4 Slc25a31 Shank2 Ero1b
Magee2 Ribc2 Dnajb8 Psmb5 Vegfa Ntrk2 Zfhx4 Papss2 Slc22a23 Vcan Neurl1b Ier5 Ctr9 Abca7 Ash1l Kcnab3 Bmp1 Rwdd1 Fam149a Ucn3 Syne2 Oc90 Mctp2 Amph Scn9a
Prep Focad Lxn G6pc2 Col6a6 Ppm1e Grm8 Bcl2l14 Itgb8 Rnf182 Chic1 pc Deup1 Erc2 Cap2 Rbm24 Akap9 Phf21b Fam174a Pdia3 Scpppq1 Asap2 Tmprss7 Prune2 Dnah2
F13a1 Adora2b Rbp3 Gabbr2 Ffar1 Skap1 Dipk2a Kcnmb1 Chgb Neto1 Mkx Adra2a Kctd1 Slc22a4 Chl1 Gins2 Hspa5 Usp18 Scnn1b Slc2a5 Kctd8 Pdhx Sec14l2 Scg3 Fam151a
Gpr158 B3galt5 Clu Nin Dgkh Slc25a13 Tmem35a Svil Glis3 Hdx Ccdc33 Dnajb9 Chd6 Gad2 Ush2a Lrtm3 Slc35g2 Ppp2r5e Fhod3 Olfm3 Tagln3 Pgr Tmem108 Plppr1 Naaladl1
Trpm5 Unc5c Slc22a6 Kcnip4 INS

Down-regulated or lower (273):
Aamp, Abi3, Acp1, Actb, Acvr2b, Adamdec1, Adgrf5, Adi1, Adra1d, Adrb1, Agtrap, Ahnak2, Anxa2, Ap1s1, Apoe, Arf1, Arf3, Arhgap27, Arhgdib, Arhgef3, Arl8a, Arnt, Atf5, Atn1, Avpr1b,
B2m, B4galnt1, Bach2, Bak1, Bicra, C1ql2, Calhm2, Castor2, Cblc, Ccnt1, Cd44, Cd63, Cd9, Cebpa, Cfap77, Cfb, Cfi, Cfl1, Chlsn, Cirbp, Cldn4, Col9a2, Colq, Coro1a, Cotl1,
Csnk2a1, Dab1, Ddx6, Dram1, Dtna, Dtx3, Edn3, Efcab3, Efhd2, Eif4b, Eif4e2, Eif5a, Emc1, Emp1, Epas1, Hlf, Epha8, Epm2a, Eppk1, Erg28, Exosc5, Fabp1, Fam107b, Fam43a, Fbxl14, Fcer1g,
Fgf1, Fn3k, Foxo4, Fxyd2, Fxyd6, Gabarap, Gadd45b, Gcg, Gfra2, Gfra3, Ggta1, Glud1, Glul, Gnao1, Gnat3, Gpx3, Grb10, Gria3, Gtf2a1, H1f2, Hapln1, Hhex, Hnrnpa1, Hnrnph2, Hnrnpul1,
Hpgd, Hs3st1, Hsd17b3, Ids, Igfbp4, Iglon5, Il10ra, Il22ra2, Il2rg, Il6ra, Inafm2, Irf2bp2, Irx1, Itgam, Junb, Jund, Kcna2, Kcnc3, Kcnk2, Kcnk3, Kdm6b, Khsrp, Kirrel2, Klf15, Kmt2d,
Lbh, Lgals1, Litaf, Lix1, Lrrc8b, Lrrc8c, Mafb, Map3k1, Marchf11, Marco, Max, Maz, Mbd6, Mcemp1, Mcoln2, Med18, Mef2d, Mfap2, Mfsd1, Mob1a, Mob3b, Msi1, Mtnr1b, Nab2, Ndrg4,
Nfia, Nfic, Nkx2-2, Npm3, Npy, Nr1h2, Nrbp2, Nrp1, Nrxn3, Nsg2, Nudt16, Nudt3, Or51e2, Otud7b, P2rx4, Pdap1, Pdk4, Pfdn2, Phox2b, Pilra, Pla2g1b, Polr3gl, Pou3f4, Ppargc1a, Ppp1r17,
Ppp1r9b, Prkaca, Prkg1, Prph, Prr13, Prxl2c, Ptch1, Ptprk, Pmp22, Rab3il1, Rad21, Raver1, Rbpms, Rell1, Repin1, Rinl, Rnf144b, Rnf31, Rnf44, Rps14, Rtn1, S100a16, Sel1l3, Selenoi, Selenow,
Sema4c, Sema6a, Septin3, Sgk1, Sh3bgrl3, Shank1, Shisal2b, Siglec1, Sinhcaf, Slc16a7, Slc18a3, Slc1a5, Slc25a23, Slc25a51, Slc2a3, Slc38a5, Slc5a7, Slc7a2, Smox, Sncg, Snrnp70, Snx12, Sod1, Sorbs3, Sorcs1,
Sorcs2, Sox13, Sox4, Spns2, Ssbp4, Stac2, Star, Sun2, Syndig1l, Syp, Syt7, Tagln2, Tbc1d15, Tbl1xr1, Tcf7l2, Tcp11, Tex26, Tfap4, Thra, Timmdc1, Tle5, Tnrc6b, Trim35, Trim8, Trub2,
Ttc39b, Ttc9, Tyrobp, U2af2, Ubald1, Uhmk1, Vamp2, Vcpkmt, Vdac1, Vgf, Vim, Vps72, Yipf6, Zbtb7a, Zc3hav1l, Zfand1, Zfp516, Zfp579, Zfp668, Zfp703, Zmat5, ZNF362

Set: GSE109285 3 V 4 GLUCAGON MOUSE
Study: GSE109285
